# CPC004 MCF7 6H-teniposide-10.0

Organism: Homo sapiens
Source: Enrichr library LINCS L1000 Chem Pert
Set type: genes differentially expressed after treatment with a drug or compound
Resource: https://clue.io/

Up-regulated or higher (87):
- ABCC3 (ATP binding cassette subfamily C member 3)
- ACSBG1 (acyl-CoA synthetase bubblegum family member 1)
- ADH5 (alcohol dehydrogenase 5 (class III), chi polypeptide)
- ADRA1A (adrenoceptor alpha 1A)
- AKR1B1 (aldo-keto reductase family 1 member B)
- ANKRD49 (ankyrin repeat domain 49)
- APOE (apolipoprotein E)
- ARL4A (ARF like GTPase 4A)
- ARPC2 (actin related protein 2/3 complex subunit 2)
- ASB4 (ankyrin repeat and SOCS box containing 4)
- ATP13A3 (ATPase 13A3)
- ATP2B1 (ATPase plasma membrane Ca2+ transporting 1)
- ATP2B2 (ATPase plasma membrane Ca2+ transporting 2)
- C6orf62 (chromosome 6 open reading frame 62)
- CAPG (capping actin protein, gelsolin like)
- CARD8 (caspase recruitment domain family member 8)
- CBLL1 (Cbl proto-oncogene like 1)
- CCDC177 (coiled-coil domain containing 177)
- CCDC30 (coiled-coil domain containing 30)
- CD3E (CD3 epsilon subunit of T-cell receptor complex)
- CDH8 (cadherin 8)
- CFH (complement factor H)
- CFLAR (CASP8 and FADD like apoptosis regulator)
- CHD8 (chromodomain helicase DNA binding protein 8)
- CHRNA2 (cholinergic receptor nicotinic alpha 2 subunit)
- CNPPD1 (cyclin Pas1/PHO80 domain containing 1)
- CRY2 (cryptochrome circadian regulator 2)
- CTNNA1 (catenin alpha 1)
- CYP1A2 (cytochrome P450 family 1 subfamily A member 2)
- DDB2 (damage specific DNA binding protein 2)
- DDIT4 (DNA damage inducible transcript 4)
- DDX31 (DEAD-box helicase 31)
- DGCR6L (DiGeorge syndrome critical region gene 6 like)
- DRD1 (dopamine receptor D1)
- DXO (decapping exoribonuclease)
- DYRK2 (dual specificity tyrosine phosphorylation regulated kinase 2)
- EDEM3 (ER degradation enhancing alpha-mannosidase like protein 3)
- EIF3B (eukaryotic translation initiation factor 3 subunit B)
- EIF4B (eukaryotic translation initiation factor 4B)
- ELAC2 (elaC ribonuclease Z 2)
- ELAVL2 (ELAV like RNA binding protein 2)
- ENC1 (ectodermal-neural cortex 1)
- ENDOU (endonuclease, poly(U) specific)
- ENTPD4 (ectonucleoside triphosphate diphosphohydrolase 4)
- ETV2 (ETS variant transcription factor 2)
- FAM163A (family with sequence similarity 163 member A)
- FASTKD2 (FASTK mitochondrial RNA regulator 2)
- FBXO24 (F-box protein 24)
- FGFR2 (fibroblast growth factor receptor 2)
- FOXL1 (forkhead box L1)
- GABRB3 (gamma-aminobutyric acid type A receptor subunit beta3)
- GDF10 (growth differentiation factor 10)
- GNL3L (G protein nucleolar 3 like)
- GNRHR (gonadotropin releasing hormone receptor)
- H2BC8 (H2B clustered histone 8)
- HEBP1 (heme binding protein 1)
- HECTD4 (HECT domain E3 ubiquitin protein ligase 4)
- HTR3A (5-hydroxytryptamine receptor 3A)
- HTR5A (5-hydroxytryptamine receptor 5A)
- IDH2 (isocitrate dehydrogenase (NADP(+)) 2)
- IL16 (interleukin 16)
- ITSN1 (intersectin 1)
- KRT31 (keratin 31)
- LIG3 (DNA ligase 3)
- LMF2 (lipase maturation factor 2)
- LOC100499177
- LOXL1 (lysyl oxidase like 1)
- MBNL2 (muscleblind like splicing regulator 2)
- MYO1F (myosin IF)
- NOP14-AS1 (NOP14 antisense RNA 1)
- NR1H2 (nuclear receptor subfamily 1 group H member 2)
- NVL (nuclear VCP like)
- PCLAF (PCNA clamp associated factor)
- PKP3 (plakophilin 3)
- PLPBP (pyridoxal phosphate binding protein)
- PPP6R1 (protein phosphatase 6 regulatory subunit 1)
- PSMB10 (proteasome 20S subunit beta 10)
- RTN3 (reticulon 3)
- SH3BP5 (SH3 domain binding protein 5)
- SLC5A6 (solute carrier family 5 member 6)
- SND1-IT1 (SND1 intronic transcript 1)
- STAT3 (signal transducer and activator of transcription 3)
- STXBP1 (syntaxin binding protein 1)
- TBC1D1 (TBC1 domain family member 1)
- TMEM106C (transmembrane protein 106C)
- UBQLN2 (ubiquilin 2)
- ZWINT (ZW10 interacting kinetochore protein)

Down-regulated or lower (152):
AAK1, ABCC6, ABCC8, ACOT13, ACTB, ADAM28, ADAMTS7, ADD3, ADGRB1, AGK, AGXT, AKR1C1, ALDOC, ANKLE2, ANKRD27, AOC4P, AP1S1, APAF1, APPBP2, ARHGAP35, ARHGDIB, ARHGEF40, ARID1A, ARMC8, ASB1,
ASMT, ATP2A3, ATP2C1, ATP5MJ, ATP6V0C, ATP9A, BAD, BAHD1, BBIP1, BMP7, BRF1, C2CD2, CAPNS1, CAPRIN1, CASP10, CBFA2T2, CCDC33, CCDC40, CD3G, CD47, CD7, CD86, CDC123, CDC14A, CDH18,
CDKL5, CELA2B, CELF2, CEP104, CES3, CHRNA5, CHRNG, CIAO3, CIC, CLDN9, CLPP, CLPTM1, CNIH1, COA1, COL4A6, COL5A1, COMT, CRHR1, CRHR2, CUL4B, CYB5B, DAXX, DBN1, DDX27, DEGS1,
DENR, DNAJB5, DNASE2, DYNLL1, EED, EGFR, EHMT1, EID1, EIF4G1, ELMO1, ELOVL5, ELSPBP1, ERG, FERMT2, FGF18, FRAT1, FRAT2, FUBP1, FXYD3, GABRG2, GFI1B, GINS3, GK, GNAS, GORASP2,
GPAA1, GPATCH3, GPR161, GPX1, GPX7, GRIN1, GTF2A1, GUCA2B, GUCY1A2, H2AC8, HROB, IL27RA, ITFG1, KIF14, LAGE3, LHFPL6, LRRC41, LSM14A, LSR, MELK, MVB12B, MYL9, NALF2, NENF, NGRN,
NOP14-AS1, NPRL3, OXA1L, OXCT1, PDHX, PHC1, PLK1, PPID, PPP2R5B, PSME2, PTPN13, RALGDS, RPN1, SKIC2, SMNDC1, STAT1, STAT5B, SYNRG, TCF12, TFDP1, TIMM17B, TLN2, TMCO1, VAT1, XK,
ZC2HC1C, ZNF862
